Organism: Homo sapiens
Source: Enrichr library RNAseq Automatic GEO Signatures Human
Set type: genes differentially expressed between conditions of a GEO RNA-seq study

Up-regulated or higher (250):
ABCB6, ABCC2, ABCF1, ACTC1, ACTG1, ACTN4, ACTR1A, ADGRE5, ADI1, AHSA1, AKR1C1, AKR1C2, AKR1C3, ANLN, ARHGEF39, ARL6IP1, ASPM, ATOH8, ATP1B3, ATP6V0B, ATP6V0D1, AUP1, AURKA, AURKB, BIRC5,
BST2, BUB1, C11orf86, CACYBP, CALR, CAVIN1, CBX6, CCDC86, CCN3, CCNA2, CCNB1, CCNF, CCT2, CCT3, CCT5, CCT6A, CD44, CD59, CDC20, CDC42EP4, CDCA2, CDCA3, CDCA8, CDKN1B, CDKN2C,
CENPA, CEP55, CKAP2, CKAP4, CKS2, CLTC, CNTROB, CRIP1, CRIP2, CTSL, DDX23, DHX9, DLGAP5, DNAJA1, DNAJB11, DNER, DUSP2, DYNLL1, EEIG2, EIF4G1, EIF5, EMC7, ENO3, ESPL1, EWSR1,
FAABTP, FAM3C, FASTKD4, FDFT1, FGFR3, FKBP4, FTL, FTSJ3, FUBP1, FXR2, GCLM, GLA, GPC1, GPRC5C, GSR, GTSE1, H2AZ2, HJURP, HMGB3, HMOX1, HNRNPA1, HNRNPL, HSP90AA1, HSP90AB1, HSPA1A,
HSPA1B, HSPA5, HSPA8, HSPB8, HSPE1, HSPH1, ID3, IKBKG, IL27RA, INCENP, IP6K1, KAT2A, KIF18B, KIF20A, KIF23, KIF2C, KIF4A, KIFC1, KPNA2, KRI1, KRT17, KRT8, LANCL2, LDLR, LGALS3,
LMAN2L, LMNA, LRCH4, LRRC59, LXN, LY6K, MANF, MAP7D1, MCAM, MEPCE, MICA, MICB, MKI67, MORF4L2, MPDU1, MRPL27, MRPS28, MT-CYB, MTMR4, MXD3, NAV2, NCAPD2, NCAPG, NCAPH, NCLN,
NECTIN1, NEK2, NOP9, NPLOC4, NUDC, NUP98, NUSAP1, OLFML2A, P4HA2, PAF1, PDIA4, PDK4, PGAM1, PHF19, PIMREG, PLIN3, PLK1, PMF1, PMP22, POLG, POLR2A, POR, PSMC3, PSMD1, PSMD11,
PSMD3, PSRC1, PTGES, PTTG1, RACGAP1, RANGAP1, RBM14, RBM8A, RNF40, RP11-295K3.1, RPN1, RRM2, RRP36, S100A10, S1PR3, SACK1D, SAFB, SAFB2, SAMD1, SAMD11, SAMHD1, SAPCD2, SDF2L1, SGK1, SLC10A3,
SLC27A4, SLC39A10, SLC52A2, SMTN, SNRNP70, SNX12, SPAG5, SPC25, SPHK1, SQLE, SQSTM1, SRRT, SRSF4, STAT5A, STEAP3, STIP1, STS, TACC3, TAGLN2, TCP1, TIMP3, TINCR, TM4SF1, TMED1, TPX2,
TRA2B, TRIM16, TRIM16L, TRIM28, TRIM47, TRMU, TROAP, TSPAN3, TUBA1B, TUBA1C, TUBB, TUBB2A, TUBB3, TUBB4B, TUBB6, TXNDC15, UBE2C, UBE2S, UGDH, UNC13B, UNKL, VCP, VIM, WDR62, ZNF207

Down-regulated or lower (250):
AARS1, ABCC3, ABHD14B, ADAM9, ADARB2, ADGRG6, ADM2, AHCYL1, AJUBA, ALDH6A1, ALPI, ALPK2, AMIGO2, AMOTL2, ANKRD11, ANTXR1, ANXA3, ASNS, ASS1, ATF4, B4GALT1, BCAR3, BCAT1, BHLHE40, BIRC3,
BLTP3A, BMP6, BNIP3L, BRCA1, C1RL, CALCOCO2, CARS1, CBS, CBX5, CCN1, CCN2, CCNB1IP1, CCND1, CEBPG, CHAC1, CHML, CHMP1B, CLDN1, CLDN7, CLIC4, CLTCL1, COL12A1, COL5A1, COTL1, COX7A2L,
CRTC3, CSF2RA, CSNK1E, CTH, CYTH1, DDIT4, DDR2, DHRS3, DMD, DPYSL2, EEF1A1, EFEMP1, EGFR, EGR1, EIF4EBP1, EPAS1, EPHA2, EPRS1, ERRFI1, ETS2, ETV5, FGF2, FHL2, FLNB, FNDC3B,
FYN, FZD4, GADD45A, GARS1, GART, GDF15, GFPT1, GNG11, GNG12, GPRC5A, GPT2, GRB10, GTPBP2, H1-0, HACD2, HIBADH, HOXB9, IARS1, IDH1, IGF2BP2, IL18, IL1RAP, IL20RB, INHBE, IRF2BP2,
ITGA2, ITGB4, IVNS1ABP, KCNJ12, KIF21B, KIZ, KLF10, KLHL4, KNTC1, LAMA5, LAMB1, LAMP3, LARS1, LGSN, LIFR, LIMCH1, LMO4, LONP1, LRRC75A, MAL2, MARS1, MAT2A, MCTP2, MET, MOCOS,
MT1E, MT1X, MT2A, MTHFD2, MTRNR2L12, MXI1, MYC, MYOF, NCOR1, NEDD9, NIBAN1, NIPSNAP1, NNMT, NR4A1, NT5E, NUP210, NUPR1, OASL, OBSCN, OGFRL1, OGT, OLR1, OSBPL10, OXCT1, PABPC1L,
PAPPA, PCK2, PDK1, PHGDH, PHKB, PHLDA1, PHLDB2, PIK3C2B, PKD1, PLCD3, PLXND1, PPFIBP1, PPL, PPP1R15A, PPP1R15B, PRAG1, PRKCH, PRNP, PRR5L, PSAT1, PSPH, PTER, PTK2B, PTP4A1, PTPN13,
PXDN, PXK, PYCR1, RBCK1, RBFOX2, RERE, RND3, RNF41, RPL12, RPL3, RSL24D1, SALL4, SARS1, SEC63, SEPTIN6, SERPINE2, SESN2, SH2D4A, SH3BP2, SHMT2, SIK1, SINHCAF, SLC1A5, SLC25A23, SLC26A2,
SLC2A3, SLC31A1, SLC38A1, SLC43A1, SLC7A1, SLC7A11, SLC7A5, SLFN5, SNHG32, STC2, STEAP4, SUSD2, SVEP1, SYNE1, SYNE2, TAF7, TARS1, TBC1D5, TCEA1, TCIM, TEAD1, TES, TGM2, THSD4, TINAGL1,
TLN2, TMEM106B, TNFRSF10B, TOM1L1, TPD52, TPD52L1, TRIB3, TRIM2, TRIM25, TSC22D1, TTC3, TXNIP, U2SURP, UBC, ULK1, UNC5B, USP25, VEGFA, WARS1, WFDC1, XPOT, XRCC2, YARS1, ZFAND1, ZXDB

Gene list: Rna-Seq Pancreatic Cancer Panc1 GSE131126 1
Study: GSE131126
